# Salicylamide-1300 mg/kg in CMC-Rat-Liver-5d

Organism: Rattus norvegicus
Source: Enrichr library DrugMatrix
Set type: genes differentially expressed in rat or human cells and tissues after a compound
Resource: https://ntp.niehs.nih.gov/drugmatrix/

Up-regulated or higher (280):
Scp2, Popdc2, Anpep, Rbm39, Cyp2c11, Cyp2c6, Pgcka1, Emc3, Mdh2, Trappc13, Ankrd13c, Clpx, Rheb, Zfand6, Apoa5, Cd14, Orm1, RGD1561181, Pgam1, Mfn2, Prdx1, Lhpp, Cdc42ep4, RGD1564906, Klf9,
Gusb, G6pc1, Ddx27, RGD1563521, Sod1, Pon2, Tmed7, Eif3h, Cyp2a2, Dennd5a, Ptcd3, Acadvl, Nqo1, Pah, Pck1, Comt, Hprt1, Tmed10, Srsf5, Usp38, Baz1a, Timm23, Fads2, Diaph1, Upb1,
Hp, Hao2, Havcr1, Fgf9, Pum3, Il6r, Atp6ap2, Ubl3, Aadac, Os9, Abcb6, Enc1, Cyp2c22, Ube2b, Minpp1, Calm2, Psma4, Stat3, Atp5po, Txn1, Rnf128, Rnf139, Me1, Aldh6a1, Irak1,
Tgoln2, Mbl1, Epb41l5, Cpb2, Rps8, Itpa, Bckdhb, Nipsnap1, Nek7, Ece1, Rps20, Abcb11, Herpud1, Smim7, Apcs, Glyatl2, Rapgef5, Cks1b, Slc22a1, Oas1k, Cert1, Hsd17b6, Gsta2, Cldn3, Slc39a4,
Clk4, Trpm7, Pemt, Tcp1, Gars1, Lamp1, Akr7a3, Nrbp2, Psme4, LOC120101643, Gsta3, Rpl39, Rps15, Uqcrh, Ugt2b15, Kdelr2, Stard7, Rab11a, Tspan12, Rps6, Nupr1, Tceal8, Hnrnpm, Mat1a, Icam1,
Apoc1, Sdcbp, Cyp3a18, Cmbl, Rpl12, Sub1, Tmem50a, Cnn3, Apoa1, HSD3B, Cp, Slc38a2, Adss2, Acsm2, Cdo1, Mrpl32, Ywhah, Ethe1, Acly, Tm9sf2, Hspa8, Cyp2e1, Tnfrsf12a, C2, Acadm,
Ube2g2, Apoa2, Mapk6, Rps19, Scarb1, Prelid1, Sephs2, Cyp1a2, Serp1, Rpl10, Mrps30, Cdc50a, Ctsl, Lsr, Tnfsf12, F10, Sod2, Enpp3, Cdv3l1, Aox1, Rbp1, Haao, Pnp, Atp5mc3, Eif5,
Kat2b, Zfp354a, Cept1, Pnpt1, Fads1, Uba2, Atp5f1c, Rsl1d1, Sds, Rnase4, Cavin3, Bkgd, Srsf11, Tbce, Ndufa5, Zfp189, Pnpla2, Acsl4, Chchd3, Ahcy, Rbbp7, Atp1b1, Lyplal1, Eif4a1, Nr1h4,
Cyp7a1, Ppcs, Wdr83os, Afg3l2, Mtss1, Ephx1, Rps3a, Etf1, Eif2s1, Retreg1, Laptm4b, Mtarc2, Cdh1, Psmb3, Spag9, Spp2, Ugdh, Akr1d1, Gbe1, Snx5, Plpp5, Serpina10, Psme1, Serpina3n, Cebpa,
Mif, Vdac2, Reep6, Glul, Tsku, Avpr1a, Egfr, Slc25a25, Cops4, Adora3, Bri3, Slco2b1, Chka, Arl8b, Cyp51, UGT1A6, Nr1i2, Anp32a, Hnrnpk, Nme1, Mfsd2a, Srd5a1, Psme2, Acaa2, Ndufb11,
Chmp5, Hmgcr, Sc5d, Tbca, Cyb5a, Ppp2ca, Hadh, Auh, Bag3, Enpep, Dus1l, Acss2, HIAT1, Ivns1abp, Phb2, Serpina3c, A2m, Itih4, Tmed9, Acaca, Ddc, Hspe1, Spcs3, Ifrd1, Aadat,
Tat, Gstt3, Cyp2f4, Echdc1, RGD1309362

Down-regulated or lower (320):
Araf, Slc34a2, Atf3, Eif4g2, Suclg1, Tacr1, SULT1C1, Pigr, Tmem97, Ebp, C18h18orf32, Dpys, Secisbp2l, Tgm2, CES5, Cxcl12, P4hb, Timm8a1, Gne, Ptpn11, Cpd, Serpini2, Psenen, Abhd8, Manf,
Ghdc, Prph, Asgr1, Cmpk1, Slc6a13, Cpn1, Dnajc3, Cdh17, Papss2, Tmem176a, C13h1orf115, Mrpl18, Kynu, Alad, Ibsp, Fbp1, Eif2s2, Fetub, Tmem256, Mcrip2, Notch2, Pxmp2, Crym, Eef1b2, Azgp1,
Fabp7, Jun, Macrod1, LOC100125365, Psma1, Itih3, Mrpl4, Acads, Katnbl1, Eci3, Atp5mc1, Lrp1, Dnpep, Serping1, Mrps5, Stac3, Ehhadh, Echs1, Proc, Acox1, Cope, Isoc2b, Dmgdh, Baat, Sdc2,
C1qb, Smad5, Ndufb8, Cdc42, Msmo1, Pttg1ip, Agt, Dcxr, Ssna1, Rpl10a, Uqcrc2, Ang, Mrps16, Tmem205, Sccpdh, Mrpl27, Ran, Csrp1, Lage3, Wfdc2, Banf1, Apoe, Depp1, Msrb1, C1qc,
Rack1, Ca3, Rbis, Slpi, Mpnd, Sigmar1, Smpd1, RT1-Da, Cops9, Grhpr, Pfdn5, Atp5mc2, Akr1c14, Nlgn2, Psma6, Map2k5, Dpyd, C9, Mag, Plg, Hspa5, Asic3, Swi5, Lman1, Slc22a7,
Mst1, Btf3, Cfi, Pmvk, Gckr, Pgap6, RGD1565157, Abhd14b, Selenof, Stard10, Bsg, Pold4, Sult1e1, Glrx3, Plpp3, Isca2, Prdx4, Hal, Canx, Zfp36l1, Acta2, Ndufs7, Atp5f1a, Tmem14c, Sult2a1,
Cd74, Yipf1, Mgat1, Tspan31, Ppp1r3c, Shfl, Rpsa, Fth1, Cth, Ces1c, Vtn, Jchain, Lcat, Lmbrd1, Shmt2, Rpl35a, Clec4f, Acsl1, Pc, Tsc22d1, Gjb1, Tardbp, Slc25a10, Ndufb10, Erp29,
Nrep, Ctdsp1, Churc1, Fahd1, Sptbn1, Ftcd, Rpl32, Mavs, Tln2, Mrpl15, Abcc6, Id2, Gnmt, Bach1, Hrg, Adipor2, Phlda3, Copb2, Urah, Rab5if, Csad, Hsd17b10, Abi1, Ei24, Napa,
Mvk, Orai1, Pdia4, Rexo2, Atp5pb, Raly, Crot, Pgk1, Esd, Pon1, Fgb, Cxxc5, Ctsc, Alb, Grn, Rpl23, Kank1, Rpl6, Cela1, Cd63, Cyp3a23-3a1, Pts, Cisd3, Rcbtb2, Copz1,
Nfib, Hmga2, Lias, Selenow, Masp2, Slc37a4, Cox7b, Gk, Cuta, Tfrc, Cox7a2l, Ppp1ca, Hectd1, Hadhb, Coa5, Ldha, Nfe2l2, Slc25a20, Rps17, Polr2f, Etfb, Gstm1, Retsat, Creld2, Dhrs1,
G0s2, Uqcc2, Cyp4f6, Slc27a2, Rarres2, Selenbp1, Ldhal1, Nop10, Arf5, Sdhb, Selenop, Sert1, Rrp7a, Atp5f1d, Tram1, C4bpa, Plk2, Insig2, Stmp1, Mpst, Fah, Prodh1, Fabp1, Agpat2, Fmo1,
Cyp3a9, Dhrs3, Prkd3, Akr1a1, Prodh2, Kcna2, Micos10, Aldh3a2, Nit1, Ccdc47, Sparc, Rpl29, Pecr, Osgin1, Pabir1, Ccdc126, C3, Ip6k1, Cideb, Plbd2, Nedd8, Sdhd, Ttn, Fcgrt, Guk1,
Psmb4, Cd302, Hacl1, Mgat3, Dgat2, Sdf2l1, Rps10, Serpina3m, Fam120a, Lamtor4, Clu, Pop5, Sqor, Anapc2, Id3, Tmbim6, Gabarap, Nr1h3, Btg2, Mrps23
